Organism: Homo sapiens
Source: Enrichr library SysMyo Muscle Gene Sets
Set type: genes differentially expressed in disease samples or models against controls
Resource: http://sys-myo.rhcloud.com/

Down-regulated or lower (18):
- DDX3X (DEAD-box helicase 3 X-linked)
- EGLN3 (egl-9 family hypoxia inducible factor 3)
- EIF1AX (eukaryotic translation initiation factor 1A X-linked)
- JPX (JPX transcript, XIST activator)
- KDM6A (lysine demethylase 6A)
- LRP4 (LDL receptor related protein 4)
- MAP7D2 (MAP7 domain containing 2)
- NOG (noggin)
- PLAGL1 (PLAG1 like zinc finger 1)
- PRRX1 (paired related homeobox 1)
- PUDP (pseudouridine 5'-phosphatase)
- RBBP7 (RB binding protein 7, chromatin remodeling factor)
- RP11-6I2.3
- STK24-AS1 (STK24 antisense RNA 1)
- STS (steroid sulfatase)
- TSIX (TSIX transcript, XIST antisense RNA)
- TXLNG (taxilin gamma)
- XIST (X inactive specific transcript)

Gene list: MGS596 Human old adult vast lat male v female GSE25941
Study: GSE25941
